Organism: Homo sapiens
Source: Harmonizome dataset CM4AI KOLF21J CRISPRi Gene Perturbation Atlas
Set type: gene perturbation
Association: gene-gene perturbation associations by differential expression of gene A following perturbation of gene B
Measurement: gene expression by RNA-seq

Increased expression (260):
CPNE5, COX7A1, CELA3B, FOXA1, GRXCR2, PDZD9, TMEM191B, LMO1, SIGLEC5, SLC30A4, DIRAS3, TRIM74, UQCRFS1, OR51G2, RXFP2, IZUMO4, ELAVL4, TSSK4, XPNPEP2, HMGCLL1, COL20A1, CFAP74, NYAP2, CHADL, NPAP1,
TRPV5, MS4A15, OIT3, PRR22, GPAT2, FAM9B, DDX53, IL23A, GALP, TMEM52B, LOXL4, ASCL2, LPO, RPEL1, THSD1, TNS4, PSCA, CX3CR1, TMEM89, RDH8, LRRC63, U2SURP, SLC37A2, LGALS2, MYO1G,
GALR3, AOC1, LOC114841035, GPR33, ADGRG3, RCVRN, TCERG1L, OR51E2, RD3, OTOR, TAF9B, PROX2, TRIM31, BDKRB1, ZAR1, OR10H5, TSNAX-DT, SERTM2, CFAP276, DNAAF6, GARIN4, ATP5MGL, CCDC190, PLAAT2, STYXL2,
SELP, GBP2, HSPA6, XKR3, PRR4, SPDYC, HSPB6, TFEC, TACSTD2, TMEM235, CBLN2, C3orf80, THPO, CCR6, PANX3, GJD2, TACR2, DYNLRB2, HTR3C, LEKR1, HNF1A, SLC35A5, COX8C, GDF3, ARMC12,
FGFBP1, SAMD15, PGA5, PTPRH, ALAS2, AQP6, CPSF4L, ANKRD60, ANKRD61, NANOGNB, PRM1, WFDC6, LAIR1, GLT1D1, C11orf97, TNR, APOF, RPA4, KCNK7, BRDT, CNTF, OXGR1, DNAH12, OPRK1, EBLN1,
CD53, CDH10, DRD5, NTN5, PLCD4, CD28, DCT, SERPINB7, DKK1, CNGB1, SLC17A3, GOLGA8Q, SIGLEC11, ITGB7, EVPLL, VWA7, PDZRN4, ZFP92, SST, HLA-DQA1, MZB1, EPHA10, CTXN2, LRRC26, BPIFA3,
HCAR1, PTCRA, CYP3A43, DEFB134, AMDHD1, RNF148, PPP1R3A, OR10G3, DNAJC28, MT1B, LAMP3, TMPRSS13, FZD1, PRAM1, RAB7B, ALLC, CYP2C19, NUTM2F, SERPINC1, GPRC5A, TNMD, SRGAP2, HAPLN3, TRMT112, CDK4,
FOSL1, FOXO3B, ACTG2, GSTP1, BECN1, HPRT1, RTRAF, DACT2, ARMCX3, ERC1, EXOSC9, CDK2AP2, IGSF23, RPS3A, PLRG1, L3HYPDH, TM9SF4, CHCHD3, VMA21, HTR4, CACNG2, NUS1, NKAIN4, N4BP2L2, SBK2,
IBA57, CER1, TIPE3, ADRA1B, GNRHR, MACROH2A1, RSRC2, TSPAN6, LRRC59, OTUB2, HLA-DOB, PROSER2, CNTRL, KRT86, COPS7A, CASS4, C1QL2, ACO2, HMGA1, DENND5A, WWTR1, CCS, CLK3, FASTKD4, MTCH1,
ST6GALNAC6, MRPL41, LAP3, UBLCP1, CDKL2, BEX2, ORMDL1, BTG1, COCH, TBC1D20, RTL8C, SACK1B, MIB2, MCUR1, CLPX, CNOT3, DPY19L4, NTMT2, YOD1, SPAG7, HSD17B7, ZNF561, CHD1, TUBA4A, MYO7A,
TMEM171, TRPM2, GNRH1, VSTM1, TNFAIP3, FSCN3, SLC14A1, FBXL3, ARID1A, ELP4

Decreased expression (139):
- PCDHGA11 (protocadherin gamma subfamily A, 11)
- IER5L (immediate early response 5 like)
- ATG9B (autophagy related 9B)
- OR2A42 (olfactory receptor family 2 subfamily A member 42)
- C17orf107 (chromosome 17 open reading frame 107)
- DUSP26 (dual specificity phosphatase 26)
- SCN2A (sodium voltage-gated channel alpha subunit 2)
- IZUMO3 (IZUMO family member 3)
- SLC5A9 (solute carrier family 5 member 9)
- HDX (highly divergent homeobox)
- GDA (guanine deaminase)
- SP100 (SP100 nuclear body protein)
- FSD2 (fibronectin type III and SPRY domain containing 2)
- NRG4 (neuregulin 4)
- CD101 (CD101 molecule)
- B3GNT3 (UDP-GlcNAc:betaGal beta-1,3-N-acetylglucosaminyltransferase 3)
- TMEM200C (transmembrane protein 200C)
- NKPD1 (NTPase KAP family P-loop domain containing 1)
- F2 (coagulation factor II, thrombin)
- SPNS2 (SPNS lysolipid transporter 2, sphingosine-1-phosphate)
- RABGAP1L (RAB GTPase activating protein 1 like)
- BMP1 (bone morphogenetic protein 1)
- ABCG5 (ATP binding cassette subfamily G member 5)
- CXCR2 (C-X-C motif chemokine receptor 2)
- DGCR6 (DiGeorge syndrome critical region gene 6)
- IFIT3 (interferon induced protein with tetratricopeptide repeats 3)
- LRRC24 (leucine rich repeat containing 24)
- SPMIP2 (sperm microtubule inner protein 2)
- NYX (nyctalopin)
- ALDH5A1 (aldehyde dehydrogenase 5 family member A1)
- CRYBA1 (crystallin beta A1)
- LSMEM2 (leucine rich single-pass membrane protein 2)
- ETFBKMT (electron transfer flavoprotein subunit beta lysine methyltransferase)
- CXCL14 (C-X-C motif chemokine ligand 14)
- CTSF (cathepsin F)
- MYH13 (myosin heavy chain 13)
- OLAH (oleoyl-ACP hydrolase)
- PCDHA11 (protocadherin alpha 11)
- AMH (anti-Mullerian hormone)
- TMEM236 (transmembrane protein 236)
- HUS1B (HUS1 checkpoint clamp component B)
- SLC6A13 (solute carrier family 6 member 13)
- BCO1 (beta-carotene oxygenase 1)
- ARSB (arylsulfatase B)
- PRSS35 (serine protease 35)
- WNT5B (Wnt family member 5B)
- CHD5 (chromodomain helicase DNA binding protein 5)
- PDCL2 (phosducin like 2)
- NMNAT1 (nicotinamide nucleotide adenylyltransferase 1)
- RASSF9 (Ras association domain family member 9)
- KSR2 (kinase suppressor of ras 2)
- SMAD2 (SMAD family member 2)
- SPRY4 (sprouty RTK signaling antagonist 4)
- NKAIN1 (sodium/potassium transporting ATPase interacting 1)
- PIGL (phosphatidylinositol glycan anchor biosynthesis class L)
- MADD (MAP kinase activating death domain)
- DNAH6 (dynein axonemal heavy chain 6)
- JPH2 (junctophilin 2)
- HAPLN4 (hyaluronan and proteoglycan link protein 4)
- ADGRL4 (adhesion G protein-coupled receptor L4)
- GOLGA1 (golgin A1)
- IRF2BPL (interferon regulatory factor 2 binding protein like)
- RSU1 (Ras suppressor protein 1)
- PTBP2 (polypyrimidine tract binding protein 2)
- TEAD4 (TEA domain transcription factor 4)
- GARNL3 (GTPase activating Rap/RanGAP domain like 3)
- TMEM147 (transmembrane protein 147)
- ATP6V0A4 (ATPase H+ transporting V0 subunit a4)
- ALS2CL (ALS2 C-terminal like)
- ZSCAN1 (zinc finger and SCAN domain containing 1)
- LMO7 (LIM domain 7)
- H3C7 (H3 clustered histone 7)
- MIDEAS (mitotic deacetylase associated SANT domain protein)
- SSX2IP (SSX family member 2 interacting protein)
- PCDHGA6 (protocadherin gamma subfamily A, 6)
- AASS (aminoadipate-semialdehyde synthase)
- GSK3B (glycogen synthase kinase 3 beta)
- PTPRU (protein tyrosine phosphatase receptor type U)
- LRRC9 (leucine rich repeat containing 9)
- LPP (LIM domain containing preferred translocation partner in lipoma)
- ZNF282 (zinc finger protein 282)
- TANK (TRAF family member associated NFKB activator)
- LRFN5 (leucine rich repeat and fibronectin type III domain containing 5)
- TCF7L2 (transcription factor 7 like 2)
- GNAO1 (G protein subunit alpha o1)
- EPSTI1 (epithelial stromal interaction 1)
- NUP37 (nucleoporin 37)
- SCYL2 (SCY1 like pseudokinase 2)
- CALD1 (caldesmon 1)
- CACNA1C (calcium voltage-gated channel subunit alpha1 C)
- FAAH (fatty acid amide hydrolase)
- ACE (angiotensin I converting enzyme)
- SORD (sorbitol dehydrogenase)
- DNAAF3 (dynein axonemal assembly factor 3)
- HEBP2 (heme binding protein 2)
- ANKRD26 (ankyrin repeat domain 26)
- PIGQ (phosphatidylinositol glycan anchor biosynthesis class Q)
- STRIP2 (striatin interacting protein 2)
- ZNF285 (zinc finger protein 285)
- SGSH (N-sulfoglucosamine sulfohydrolase)
- ZNF497 (zinc finger protein 497)
- FHL2 (four and a half LIM domains 2)
- BICDL2 (BICD family like cargo adaptor 2)
- ERVK3-1 (endogenous retrovirus group K3 member 1)
- TCAIM (T cell activation inhibitor, mitochondrial)
- FER1L5 (fer-1 like family member 5)
- PAPPA (pappalysin 1)
- TCTN1 (tectonic family member 1)
- MORC3 (MORC family CW-type zinc finger 3)
- ECHDC1 (ethylmalonyl-CoA decarboxylase 1)
- RNF111 (ring finger protein 111)
- NHS (NHS actin remodeling regulator)
- EIF3F (eukaryotic translation initiation factor 3 subunit F)
- BCL7C (BAF chromatin remodeling complex subunit BCL7C)
- SPAG9 (sperm associated antigen 9)
- EIF3H (eukaryotic translation initiation factor 3 subunit H)
- TUBGCP6 (tubulin gamma complex component 6)
- INPP5D (inositol polyphosphate-5-phosphatase D)
- ZNF641 (zinc finger protein 641)
- BCAP31 (B cell receptor associated protein 31)
- FOXO1 (forkhead box O1)
- ZBTB44 (zinc finger and BTB domain containing 44)
- ESS2 (ess-2 spliceosome associated protein)
- KLHL17 (kelch like family member 17)
- DRAM1 (DNA damage regulated autophagy modulator 1)
- TMCO6 (transmembrane and coiled-coil domains 6)
- SLC35B2 (solute carrier family 35 member B2)
- FNDC3B (fibronectin type III domain containing 3B)
- DLGAP2 (DLG associated protein 2)
- RSL1D1 (ribosomal L1 domain containing 1)
- KIAA0319L (KIAA0319 like)
- GPBP1 (GC-rich promoter binding protein 1)
- CCNL1 (cyclin L1)
- ACTN3 (actinin alpha 3)
- SPOP (speckle type BTB/POZ protein)
- ZNF354C (zinc finger protein 354C)
- ARF4 (ARF GTPase 4)
- PSMD2 (proteasome 26S subunit ubiquitin receptor, non-ATPase 2)
- DLG2 (discs large MAGUK scaffold protein 2)

Set: HOXC13
homeobox C13. This gene belongs to the homeobox family of genes. The homeobox genes encode a highly conserved family of transcription factors that play an important role in morphogenesis in all multicellular organisms. Mammals possess four similar homeobox gene clusters, HOXA, HOXB, HOXC and HOXD, which are located on different chromosomes and consist of 9 to 11 genes arranged in tandem. This gene is one of several homeobox HOXC genes located in a cluster on chromosome 12. The product of this gene may play a role in the development of hair, nail, and filiform papilla. [provided by RefSeq, Jul 2008] (NCBI Entrez Gene Database, 3229)
